LJP007 HA1E 24H-DCC-2036-0.12
Homo sapiens, Enrichr library LINCS L1000 Chem Pert

Set type: genes differentially expressed after treatment with a drug or compound
Resource: https://clue.io/

Up-regulated or higher (35):
- ACTR2 (actin related protein 2)
- ADH1B (alcohol dehydrogenase 1B (class I), beta polypeptide)
- ASPH (aspartate beta-hydroxylase)
- CD36 (CD36 molecule (CD36 blood group))
- COL1A1 (collagen type I alpha 1 chain)
- CRIP1 (cysteine rich protein 1)
- CTSC (cathepsin C)
- DDX3Y (DEAD-box helicase 3 Y-linked)
- DENND1B (DENN domain containing 1B)
- DHRS9 (dehydrogenase/reductase 9)
- EIF1AY (eukaryotic translation initiation factor 1A Y-linked)
- ELK3 (ETS transcription factor ELK3)
- ENC1 (ectodermal-neural cortex 1)
- GLRX (glutaredoxin)
- HMGA2 (high mobility group AT-hook 2)
- HOXB6 (homeobox B6)
- KDM5D (lysine demethylase 5D)
- MUC16 (mucin 16, cell surface associated)
- NELL2 (neural EGFL like 2)
- NET1 (neuroepithelial cell transforming 1)
- PDE4A (phosphodiesterase 4A)
- RPS4Y1 (ribosomal protein S4 Y-linked 1)
- RRS1 (regulator of ribosome synthesis 1)
- SCG5 (secretogranin V)
- SHC1 (SHC adaptor protein 1)
- SLC30A1 (solute carrier family 30 member 1)
- SPATS2L (spermatogenesis associated serine rich 2 like)
- TLR4 (toll like receptor 4)
- TMEM70 (transmembrane protein 70)
- TNNT1 (troponin T1, slow skeletal type)
- TPPP3 (tubulin polymerization promoting protein family member 3)
- UBE3C (ubiquitin protein ligase E3C)
- YTHDF1 (YTH N6-methyladenosine RNA binding protein F1)
- ZDHHC11 (zDHHC palmitoyltransferase 11)
- ZMYM2 (zinc finger MYM-type containing 2)

Down-regulated or lower (44):
ADGRG6 AOC1 ARID5B ASCL1 CALCA CCDC92 CCL2 CHI3L1 CHI3L2 CXCL8 CYP1B1 DDAH2 FLNB GSTM3 HLA-B HMGCS1 IFI6 INSIG1 KRT13 KRT19 KYNU MATN2 MOXD1 MSMO1 NKX3-1
PCP4 PEG10 PIGB PRR7 ROBO1 SC5D SCD SMAD3 SOX4 STAT1 TFPI TNFAIP2 TP53 TPD52L1 TSPYL5 TUBB2B UCHL1 VCAM1 XIST
